CPC014 PC3 24H-BRD-U25771771-10.0
Homo sapiens, Enrichr library LINCS L1000 Chem Pert

Set type: genes differentially expressed after treatment with a drug or compound
Resource: https://clue.io/

Up-regulated or higher (72):
- NOTCH1 (notch receptor 1)
- ISG20 (interferon stimulated exonuclease gene 20)
- POU5F1P4 (POU class 5 homeobox 1 pseudogene 4)
- CASKIN2 (CASK interacting protein 2)
- CBLL1 (Cbl proto-oncogene like 1)
- DGCR6L (DiGeorge syndrome critical region gene 6 like)
- ANGEL2 (angel homolog 2)
- CDH3 (cadherin 3)
- CAPRIN1 (cell cycle associated protein 1)
- H2BC8 (H2B clustered histone 8)
- PPP1R3A (protein phosphatase 1 regulatory subunit 3A)
- DCAF11 (DDB1 and CUL4 associated factor 11)
- GMNN (geminin DNA replication inhibitor)
- CLASP2 (cytoplasmic linker associated protein 2)
- ABI3BP (ABI family member 3 binding protein)
- MAVS (mitochondrial antiviral signaling protein)
- COMMD4 (COMM domain containing 4)
- KBTBD11 (kelch repeat and BTB domain containing 11)
- CHRDL1 (chordin like 1)
- AGPAT1 (1-acylglycerol-3-phosphate O-acyltransferase 1)
- CA12 (carbonic anhydrase 12)
- GNB5 (G protein subunit beta 5)
- APBA1 (amyloid beta precursor protein binding family A member 1)
- LOXL1 (lysyl oxidase like 1)
- DTL (denticleless E3 ubiquitin protein ligase adapter)
- CMPK1 (cytidine/uridine monophosphate kinase 1)
- CRY2 (cryptochrome circadian regulator 2)
- PLS1 (plastin 1)
- ADAM20 (ADAM metallopeptidase domain 20)
- C2CD5 (C2 calcium dependent domain containing 5)
- FUBP1 (far upstream element binding protein 1)
- DLGAP4 (DLG associated protein 4)
- PTK2B (protein tyrosine kinase 2 beta)
- COL1A1 (collagen type I alpha 1 chain)
- CFDP1 (chromatin remodeling protein CFDP1)
- BEX4 (brain expressed X-linked 4)
- EHD1 (EH domain containing 1)
- GNA11 (G protein subunit alpha 11)
- GUF1 (GTP binding elongation factor GUF1)
- SMC1A (structural maintenance of chromosomes 1A)
- TMEM255A (transmembrane protein 255A)
- FAM53C (family with sequence similarity 53 member C)
- LMO4 (LIM domain only 4)
- CBFA2T2 (CBFA2/RUNX1 partner transcriptional co-repressor 2)
- JPT2 (Jupiter microtubule associated homolog 2)
- HERC5 (HECT and RLD domain containing E3 ubiquitin protein ligase 5)
- NAXD (NAD(P)HX dehydratase)
- FRS2 (fibroblast growth factor receptor substrate 2)
- ABI2 (abl interactor 2)
- TRIM2 (tripartite motif containing 2)
- CRYZ (crystallin zeta)
- ZWINT (ZW10 interacting kinetochore protein)
- DPT (dermatopontin)
- CYP2R1 (cytochrome P450 family 2 subfamily R member 1)
- ARHGAP28 (Rho GTPase activating protein 28)
- ABL1 (ABL proto-oncogene 1, non-receptor tyrosine kinase)
- ADA (adenosine deaminase)
- APOE (apolipoprotein E)
- GNL3L (G protein nucleolar 3 like)
- TMCO1 (transmembrane and coiled-coil domains 1)
- CEBPD (CCAAT enhancer binding protein delta)
- CCDC144A (coiled-coil domain containing 144A)
- ATXN2L (ataxin 2 like)
- ALDH1L1 (aldehyde dehydrogenase 1 family member L1)
- HIGD1B (HIG1 hypoxia inducible domain family member 1B)
- ELP4 (elongator acetyltransferase complex subunit 4)
- GYS1 (glycogen synthase 1)
- DUSP22 (dual specificity phosphatase 22)
- ASCC3 (activating signal cointegrator 1 complex subunit 3)
- TAF1D (TATA-box binding protein associated factor, RNA polymerase I subunit D)
- CPNE3 (copine 3)
- EIF3A (eukaryotic translation initiation factor 3 subunit A)

Down-regulated or lower (33):
- ADGRB3 (adhesion G protein-coupled receptor B3)
- ADRB3 (adrenoceptor beta 3)
- ALOX12 (arachidonate 12-lipoxygenase, 12S type)
- AURKA (aurora kinase A)
- BTBD7 (BTB domain containing 7)
- C2CD2 (C2 calcium dependent domain containing 2)
- CACNB1 (calcium voltage-gated channel auxiliary subunit beta 1)
- CDC14A (cell division cycle 14A)
- CDC16 (cell division cycle 16)
- CENPA (centromere protein A)
- CEP104 (centrosomal protein 104)
- CETP (cholesteryl ester transfer protein)
- DAXX (death domain associated protein)
- DBN1 (drebrin 1)
- DEGS1 (delta 4-desaturase, sphingolipid 1)
- DTNB (dystrobrevin beta)
- EED (embryonic ectoderm development)
- EIF4EBP1 (eukaryotic translation initiation factor 4E binding protein 1)
- EVA1B (eva-1 homolog B)
- FERMT2 (FERM domain containing kindlin 2)
- FGFR2 (fibroblast growth factor receptor 2)
- GFI1B (growth factor independent 1B transcriptional repressor)
- JMJD6 (jumonji domain containing 6, arginine demethylase and lysine hydroxylase)
- LSR (lipolysis stimulated lipoprotein receptor)
- NR2E3 (nuclear receptor subfamily 2 group E member 3)
- OXCT1 (3-oxoacid CoA-transferase 1)
- PVR (PVR cell adhesion molecule)
- RAB27A (RAB27A, member RAS oncogene family)
- STAT5B (signal transducer and activator of transcription 5B)
- TAF6 (TATA-box binding protein associated factor 6)
- TBC1D1 (TBC1 domain family member 1)
- TIMM17B (translocase of inner mitochondrial membrane 17B)
- ZC2HC1C (zinc finger C2HC-type containing 1C)
